Organism: Homo sapiens
Source: Enrichr library LINCS L1000 Chem Pert
Set type: genes differentially expressed after treatment with a drug or compound
Resource: https://clue.io/

Up-regulated or higher (77):
AP1M2, ARHGAP28, ASB4, ATP5PF, ATP6V1E1, BEX4, CARD8, CCND2, CDC42, CDH3, CLN5, CNPPD1, CTSS, CYP1A2, CYP2E1, DECR2, DLD, DLX5, EMILIN1, ETS1, FGA, FOXM1, G6PC2, GMNN, GPR137,
HRH1, HUS1, IDUA, IGHM, IL16, ITGA2B, KATNA1, KCND3, KCNN2, L1CAM, LDHC, LOC100170939, LPAR2, MEIS3P1, METTL4, MLEC, MLN, NCR3, NOC2L, NOP14-AS1, NPAS2, NPEPL1, NPRL3, NRXN2, NUBP2,
PEBP1, PGRMC1, PHKA1, PKLR, POLR2K, PPP1R14B, PRPF4, PRX, RAD50, REEP4, RPA1, RPAP1, RREB1, SERPINB13, SNTB2, TAF1A, TAF6, TAFAZZIN, TCP11L1, TDRD3, TG, UBR7, USP15, WNT7A, WSB2,
YME1L1, ZKSCAN5

Down-regulated or lower (67):
- CD59 (CD59 molecule (CD59 blood group))
- ALOX5AP (arachidonate 5-lipoxygenase activating protein)
- ARHGAP33 (Rho GTPase activating protein 33)
- NUP188 (nucleoporin 188)
- COMT (catechol-O-methyltransferase)
- CSGALNACT2 (chondroitin sulfate N-acetylgalactosaminyltransferase 2)
- AFM (afamin)
- KHDC4 (KH domain containing 4, pre-mRNA splicing factor)
- NPBWR2 (neuropeptides B and W receptor 2)
- ARID4B (AT-rich interaction domain 4B)
- TSPAN6 (tetraspanin 6)
- PMP22 (peripheral myelin protein 22)
- SMC4 (structural maintenance of chromosomes 4)
- CASP1 (caspase 1)
- ZNF862 (zinc finger protein 862)
- ST3GAL6 (ST3 beta-galactoside alpha-2,3-sialyltransferase 6)
- AP3S2 (adaptor related protein complex 3 subunit sigma 2)
- FZD1 (frizzled class receptor 1)
- ATF7IP (activating transcription factor 7 interacting protein)
- GGCX (gamma-glutamyl carboxylase)
- MCM3 (minichromosome maintenance complex component 3)
- LSR (lipolysis stimulated lipoprotein receptor)
- RARB (retinoic acid receptor beta)
- ADAR (adenosine deaminase RNA specific)
- CDC42EP1 (CDC42 effector protein 1)
- FAM149B1 (family with sequence similarity 149 member B1)
- ATP2A3 (ATPase sarcoplasmic/endoplasmic reticulum Ca2+ transporting 3)
- NTRK2 (neurotrophic receptor tyrosine kinase 2)
- ITGB3 (integrin subunit beta 3)
- CALY (calcyon neuron specific vesicular protein)
- IGF1R (insulin like growth factor 1 receptor)
- NR2F6 (nuclear receptor subfamily 2 group F member 6)
- HNRNPL (heterogeneous nuclear ribonucleoprotein L)
- PRY (PTPN13 like Y-linked)
- BNIP3L (BCL2 interacting protein 3 like)
- REX1BD (required for excision 1-B domain containing)
- CEP83 (centrosomal protein 83)
- CIRBP (cold inducible RNA binding protein)
- ATP9B (ATPase phospholipid transporting 9B)
- F8 (coagulation factor VIII)
- CD207 (CD207 molecule)
- C2orf72 (chromosome 2 open reading frame 72)
- AGRN (agrin)
- BAX (BCL2 associated X, apoptosis regulator)
- HMGCS1 (3-hydroxy-3-methylglutaryl-CoA synthase 1)
- HBB (hemoglobin subunit beta)
- PMPCA (peptidase, mitochondrial processing subunit alpha)
- CLPTM1 (CLPTM1 regulator of GABA type A receptor forward trafficking)
- FMO2 (flavin containing dimethylaniline monoxygenase 2)
- GAPDH (glyceraldehyde-3-phosphate dehydrogenase)
- EIF5A (eukaryotic translation initiation factor 5A)
- BCL6 (BCL6 transcription repressor)
- BCLAF1 (BCL2 associated transcription factor 1)
- DEPDC5 (DEP domain containing 5, GATOR1 subcomplex subunit)
- RETREG2 (reticulophagy regulator family member 2)
- UTP14A (UTP14A small subunit processome component)
- CD8B (CD8 subunit beta)
- CLEC7A (C-type lectin domain containing 7A)
- PNLIPRP2 (pancreatic lipase related protein 2 (gene/pseudogene))
- DLEC1 (DLEC1 cilia and flagella associated protein)
- EPS8 (EGFR pathway substrate 8, signaling adaptor)
- ZNF821 (zinc finger protein 821)
- PNKP (polynucleotide kinase 3'-phosphatase)
- CCN2 (cellular communication network factor 2)
- HFE (homeostatic iron regulator)
- ARHGAP32 (Rho GTPase activating protein 32)
- C2orf68 (chromosome 2 open reading frame 68)

Gene set: CPC013 NPC 24H-np-002257-10.0
